# Chlorhexidine (diacetate)_HOP62

Organism: Homo sapiens
Source: Harmonizome dataset Tahoe Therapeutics Tahoe 100M Perturbation Atlas
Set type: drug perturbation
Association: gene-drug perturbation associations by differential expression of gene following drug perturbation
Measurement: gene expression by RNA-seq

Chlorhexidine (diacetate) perturbation in HOP62 cell line (Tahoe Therapeutics)

Increased expression (100):
UACA, NDRG1, MYH9, TMSB10, HSP90AB1, DST, SERPINE1, COL6A3, PLOD2, PABPC1, RPS12, TRIO, IGF2, HNRNPA1, ANKRD11, RPL35A, COL5A1, RPL23, DCBLD2, MAP4K4, LAMB3, ENO1, HSP90AA1, SET, SEPTIN9,
RPS8, CALR, PTPRM, RPS3, RPL12, RPL37A, RPS19, FAM13A, RRM2, RPL11, SPTBN1, MPRIP, RPL9, NAP1L1, HNRNPU, P4HA1, PTK2, SMAD3, PDIA6, RPLP1, SFPQ, LAMC1, CAPRIN2, FTL, SPOCK1,
PITPNC1, LDHA, CXCL8, VEGFA, HPCAL1, YBX1, B2M, RPL26, TPM3, RPS17, HSPA8, PTP4A2, MCL1, MLPH, ATP2B1, DNAJC5, RPL3, CALM1, RPL7, HNRNPA2B1, KHDRBS3, HIVEP2, CD59, NUP58, EEF1G,
PUM2, RPS13, ADM, LRRFIP1, TNS1, ZFAND3, RPL19, EFNA5, RNF24, UBR5, CD55, ERO1A, RPS27A, HNRNPH1, GNPDA1, KTN1, PCBP2, RERE, LUC7L3, EEF2, RPS4X, COL7A1, FLNB, RUNX1, PDE10A

Decreased expression (100):
- GAPDH (glyceraldehyde-3-phosphate dehydrogenase)
- FN1 (fibronectin 1)
- VIM (vimentin)
- AHNAK (AHNAK nucleoprotein)
- CDH13 (cadherin 13)
- CDCP1 (CUB domain containing protein 1)
- RRBP1 (ribosome binding protein 1)
- ERRFI1 (ERBB receptor feedback inhibitor 1)
- HSPA5 (heat shock protein family A (Hsp70) member 5)
- CCND1 (cyclin D1)
- EGR1 (early growth response 1)
- ACTG1 (actin gamma 1)
- BTG1 (BTG anti-proliferation factor 1)
- MT1E (metallothionein 1E)
- HDLBP (high density lipoprotein binding protein)
- COL1A1 (collagen type I alpha 1 chain)
- P4HA2 (prolyl 4-hydroxylase subunit alpha 2)
- CANX (calnexin)
- SIPA1L3 (signal induced proliferation associated 1 like 3)
- SCD (stearoyl-CoA desaturase)
- IGFBP3 (insulin like growth factor binding protein 3)
- ZBTB20 (zinc finger and BTB domain containing 20)
- CALU (calumenin)
- COPB1 (coat protein complex I subunit beta 1)
- TMEM263 (transmembrane protein 263)
- BCAT1 (branched chain amino acid transaminase 1)
- TNNC1 (troponin C1, slow skeletal and cardiac type)
- SEC24D (SEC24 homolog D, COPII component)
- TUBB (tubulin beta class I)
- GNAS (GNAS complex locus)
- PTPN14 (protein tyrosine phosphatase non-receptor type 14)
- MT2A (metallothionein 2A)
- RTN4 (reticulon 4)
- CLIC4 (CLIC family member 4)
- COL6A1 (collagen type VI alpha 1 chain)
- ACBD3 (acyl-CoA binding domain containing 3)
- AP3B1 (adaptor related protein complex 3 subunit beta 1)
- NF1 (neurofibromin 1)
- TPM4 (tropomyosin 4)
- OSMR (oncostatin M receptor)
- HSP90B1 (heat shock protein 90 beta family member 1)
- IGFBP4 (insulin like growth factor binding protein 4)
- TUBB6 (tubulin beta 6 class V)
- CAVIN1 (caveolae associated protein 1)
- IL1RAPL1 (interleukin 1 receptor accessory protein like 1)
- RFX8 (regulatory factor X8)
- PKM (pyruvate kinase M1/2)
- ZC3H11A (zinc finger CCCH-type containing 11A)
- DDX17 (DEAD-box helicase 17)
- LMAN1 (lectin, mannose binding 1)
- P4HB (prolyl 4-hydroxylase subunit beta)
- TAS2R14 (taste 2 receptor member 14)
- ARF1 (ARF GTPase 1)
- ITGB1 (integrin subunit beta 1)
- CEP95 (centrosomal protein 95)
- WASF2 (WASP family member 2)
- MARCHF7 (membrane associated ring-CH-type finger 7)
- FBXL2 (F-box and leucine rich repeat protein 2)
- SEC31A (SEC31 homolog A, COPII component)
- ANXA2 (annexin A2)
- SGO2 (shugoshin 2)
- BZW1 (basic leucine zipper and W2 domains 1)
- CAPN2 (calpain 2)
- HM13 (histocompatibility minor 13)
- ZMYND8 (zinc finger MYND-type containing 8)
- COL6A2 (collagen type VI alpha 2 chain)
- LOXL2 (lysyl oxidase like 2)
- FRMD4A (FERM domain containing 4A)
- APOLD1 (apolipoprotein L domain containing 1)
- POLR2A (RNA polymerase II subunit A)
- NFKBIZ (NFKB inhibitor zeta)
- ARF4 (ARF GTPase 4)
- GFPT1 (glutamine--fructose-6-phosphate transaminase 1)
- COPA (coat protein complex I subunit alpha)
- IQGAP1 (IQ motif containing GTPase activating protein 1)
- TNS3 (tensin 3)
- PDGFB (platelet derived growth factor subunit B)
- FAM114A1 (family with sequence similarity 114 member A1)
- SCLT1 (sodium channel and clathrin linker 1)
- DYNC1H1 (dynein cytoplasmic 1 heavy chain 1)
- PRELID2 (PRELI domain containing 2)
- MIS18BP1 (MIS18 binding protein 1)
- RARS1 (arginyl-tRNA synthetase 1)
- PXDN (peroxidasin)
- BRIP1 (BRCA1 interacting DNA helicase 1)
- IL1B (interleukin 1 beta)
- AP2B1 (adaptor related protein complex 2 subunit beta 1)
- MMP12 (matrix metallopeptidase 12)
- MAP1B (microtubule associated protein 1B)
- MON2 (MON2 regulator of endosome-to-Golgi trafficking)
- ABCA1 (ATP binding cassette subfamily A member 1)
- SLC25A36 (solute carrier family 25 member 36)
- NKTR (natural killer cell triggering receptor)
- TXLNG (taxilin gamma)
- FTH1 (ferritin heavy chain 1)
- MAP4 (microtubule associated protein 4)
- MYL12A (myosin light chain 12A)
- SBF2 (SET binding factor 2)
- PPP1R13L (protein phosphatase 1 regulatory subunit 13 like)
- GOSR1 (golgi SNAP receptor complex member 1)
